Organism: Homo sapiens
Source: Harmonizome dataset LINCS L1000 CMAP Signatures of Differentially Expressed Genes for Small Molecules
Set type: small molecule perturbation
Association: gene-small molecule associations by differential expression of gene following small molecule perturbation
Measurement: gene expression by L1000 assay

Increased expression (63):
1060P11.3, ADAM10, AQP3, BCL6, BPIFA1, CASP2, CCL20, CDH1, CEACAM6, CEBPD, CITED2, CPD, CSTA, DMBT1, DUSP1, EGFR, EZR, FKBP5, GADD45B, GLUL, HBB, HOMER3, IFITM1, IFITM2, IFITM3,
IGFBP7, JADE2, KAZN, LCN2, LOX, MAOA, MMP7, MUC1, MUC4, MYC, NFKBIA, NNMT, NUTF2, PHKA1, PPL, PPP1R3C, PTPN13, RGS2, RHOB, RIPOR2, RXRA, S100A2, S100A8, S100A9, SERPINB3,
SFN, SFTPA2, SGK1, SIK1, SLC16A3, SLPI, SMARCD2, SNCA, ST3GAL5, TSC22D3, TXNIP, ZBTB16, ZFP36

Decreased expression (70):
HEY2, MATN2, PRKAR2B, PTN, DPYSL2, TRPS1, TPM1, SFRP4, HLA-DPA1, SCGB1D2, HMGA1, SCGB2A1, ADGRL2, CXCL10, UCHL1, TMPRSS3, COL15A1, CXCL9, CD52, AKT3, ISYNA1, VTCN1, MDK, GBP2, ANO1,
CADM1, GPRC5B, SCG5, KIF14, GZMA, GATA6, CYP1B1, PALLD, PTGIS, GNG11, PDZRN3, DUSP4, SFRP1, DLD, LXN, ARL4C, RBP4, PHYH, CCL2, GZMK, PTPRN2, CD8A, CCL5, IGF1, SMAD3,
IER3, NTRK2, COL9A3, CD200, MRPL13, HOXB2, TUBA1A, TFRC, TFF1, ADIRF, FEZ1, FKBP4, CRABP1, TCF4, PTGER4, BTG3, LMO4, ESR1, MGP, TFF3

Gene list: BRD-A20126139_MEDRYSONE_HCC515_6.0_h_10.0_um
